Organism: Homo sapiens
Source: Harmonizome dataset LINCS L1000 CMAP Chemical Perturbation Consensus Signatures
Set type: small molecule perturbation
Association: gene-small molecule associations by differential expression of gene following small molecule perturbation
Measurement: gene expression by L1000 assay

Increased expression (4):
- EED (embryonic ectoderm development)
- NFKBIB (NFKB inhibitor beta)
- SKP1 (S-phase kinase associated protein 1)
- YME1L1 (YME1 like 1 ATPase)

Decreased expression (4):
- SIRT3 (sirtuin 3)
- SHB (SH2 domain containing adaptor protein B)
- MYOZ3 (myozenin 3)
- CASP10 (caspase 10)

Set: trihexyphenidyl
